Organism: Homo sapiens
Source: Harmonizome dataset LINCS L1000 CMAP Signatures of Differentially Expressed Genes for Small Molecules
Set type: small molecule perturbation
Association: gene-small molecule associations by differential expression of gene following small molecule perturbation
Measurement: gene expression by L1000 assay

Increased expression (62):
1060P11.3 ACKR3 ARL4C BMP2 BTG3 CDH11 CEBPG CEP15 CFD CHGB CIAO3 CRIP1 CX3CL1 DNTTIP2 DUSP5 FASTKD5 FBLN1 FGFR2 FHL1 FTH1 FXYD6 GADD45A GAS6 GPM6B H2BC8
HMGCR HMGCS1 HSPA2 ID4 IER5 INA INSM1 LGALS1 MAFF MAP7 MATN2 MFAP5 MSMO1 PALLD PTGDS PTN RAMP1 RND3 SCGB1D2 SCGB2A1 SNAI2 SOX17 SPON1 SQLE SST
STC1 STMN2 TFAP2A TUBB2A TUBB2B UBQLN2 VAMP1 VGLL4 VIM VTCN1 WLS ZFP36L2

Decreased expression (64):
- ACAT1 (acetyl-CoA acetyltransferase 1)
- ADI1 (acireductone dioxygenase 1)
- AGT (angiotensinogen)
- AKAP7 (A-kinase anchoring protein 7)
- ALDH1A1 (aldehyde dehydrogenase 1 family member A1)
- AOX1 (aldehyde oxidase 1)
- BEX3 (brain expressed X-linked 3)
- CCN2 (cellular communication network factor 2)
- CCND1 (cyclin D1)
- CFB (complement factor B)
- CFI (complement factor I)
- CPVL (carboxypeptidase vitellogenic like)
- CRLF1 (cytokine receptor like factor 1)
- CTSH (cathepsin H)
- DLC1 (DLC1 Rho GTPase activating protein)
- ECI2 (enoyl-CoA delta isomerase 2)
- EHBP1 (EH domain binding protein 1)
- ELP1 (elongator acetyltransferase complex subunit 1)
- FGB (fibrinogen beta chain)
- FGG (fibrinogen gamma chain)
- FUCA1 (alpha-L-fucosidase 1)
- GALNT2 (polypeptide N-acetylgalactosaminyltransferase 2)
- GNG10 (G protein subunit gamma 10)
- GPX3 (glutathione peroxidase 3)
- HLF (HLF transcription factor, PAR bZIP family member)
- HSPA1A (heat shock protein family A (Hsp70) member 1A)
- IGFBP4 (insulin like growth factor binding protein 4)
- IMPA2 (inositol monophosphatase 2)
- IPO13 (importin 13)
- KCNJ15 (potassium inwardly rectifying channel subfamily J member 15)
- KDELR3 (KDEL endoplasmic reticulum protein retention receptor 3)
- LAMC1 (laminin subunit gamma 1)
- LOXL2 (lysyl oxidase like 2)
- MAN2B1 (mannosidase alpha class 2B member 1)
- MET (MET proto-oncogene, receptor tyrosine kinase)
- MYH10 (myosin heavy chain 10)
- PAICS (phosphoribosylaminoimidazole carboxylase and phosphoribosylaminoimidazolesuccinocarboxamide synthase)
- PLK1 (polo like kinase 1)
- PLOD2 (procollagen-lysine,2-oxoglutarate 5-dioxygenase 2)
- PRDX2 (peroxiredoxin 2)
- PROS1 (protein S)
- PXDN (peroxidasin)
- PXMP2 (peroxisomal membrane protein 2)
- RAD23B (RAD23 nucleotide excision repair protein B)
- RETREG1 (reticulophagy regulator 1)
- RHOBTB3 (Rho related BTB domain containing 3)
- SERPINA1 (serpin family A member 1)
- SERPINA3 (serpin family A member 3)
- SERPINE1 (serpin family E member 1)
- SLC16A3 (solute carrier family 16 member 3)
- SLC26A2 (solute carrier family 26 member 2)
- SORD (sorbitol dehydrogenase)
- SOX4 (SRY-box transcription factor 4)
- SPATS2L (spermatogenesis associated serine rich 2 like)
- SPOCK1 (SPARC (osteonectin), cwcv and kazal like domains proteoglycan 1)
- SPTBN1 (spectrin beta, non-erythrocytic 1)
- STAT1 (signal transducer and activator of transcription 1)
- TCN1 (transcobalamin 1)
- TF (transferrin)
- TFF3 (trefoil factor 3)
- TGFBR2 (transforming growth factor beta receptor 2)
- TLR4 (toll like receptor 4)
- TMEM123 (transmembrane protein 123)
- TPM1 (tropomyosin 1)

Gene set: BRD-K11911061_-666_HEPG2_6.0_h_10.0_um
